Organism: Rattus norvegicus
Source: Enrichr library DrugMatrix
Set type: genes differentially expressed in rat or human cells and tissues after a compound
Resource: https://ntp.niehs.nih.gov/drugmatrix/

Up-regulated or higher (328):
Irf1 Prodh2 Cth Nudt16l1 Alb Selenop Ren Tpcn1 Cpeb4 Chchd3 Cnpy3 Mpc1 Fahd2a Sdhb Dusp8 Slc27a2 Nr1h4 Chd1l Gamt Lypla1 Eif3h Atp5mc3 Gsta3 Srsf5 Atp6v1c1
Tfrc Serp1 Ctbs Psmd12 Zfp36 Cebpd Cx3cl1 Haao Acaa1b F3 Gpx3 Gldc Rps17 Nr1h3 Psmd3 Hspbap1 Zfp354a Serpina3c Fahd1 Cotl1 Echdc2 Atp1b1 Eif4a1 Clpp Pop7
Ifrd1 Slc37a4 Fbln5 Vps4a Banf1 Scn1b Abcb6 Slpi Egr1 Phpt1 Ndufa5 Fos Junb Nit2 Kti12 Olfml1 Oaf Psmb7 Serf2 Gadd45a Rpl39 Furin Cycs Gdi2 Sephs1
Ctbp1 Hopx Nat8f3 Acy1 Rpl10 Park7 Snx5 Nubp1 Dhtkd1 Papss1 Aifm1 Ctsd Apoe Rab17 Tnfrsf12a Crat Vmp1 Rida Etnk1 Adamtsl2 Fmc1 C5h1orf210 Irak2 Khk Cyb5a
Pdzd11 Rexo2 Atp5f1c Tmlhe Cisd3 Hspa5 Eif5 Fbp1 Adh1c Anapc2 Hexa Lamp1 H1f0 Sctr Rab29 Acadvl Dusp11 Ubqln1 Timm13 Herpud1 Ctsl Hpn Suclg1 Jun Tm9sf2
Abat Folr1 Btg2 Clic5 Mif Grhpr Cxcl12 Ndrg1 Htra1 G6pc1 Ppp2ca Ndfip1 Samm50 Slc7a9 Eci3 Crb3 Upb1 Kcna2 Dmgdh Thnsl2 Id2 Ammecr1l Ccl20 Lrpap1 Manf
Gnpnat1 Glb1 Smco4 Mrps25 Cops4 Lamtor1 Tmem256 Ugdh Tnfsf12 Mgst1 Defb1 Hoga1 Cops9 Cox5a Hadh Cd36 Gsta2 Rpl23 Sult1c2a Cxcl11 Ndel1 Ahcy Rnf7 Osgin1 Anapc11
Selenbp1 Txnip Gstt3 Bola3 Lactb2 Ptp4a3 HIST1H4B Sat2 Prdx1 Csrp1 Psme4 Galnt11 Tmed4 Vps25 Tarbp2 C18h18orf32 Per1 Slc3a1 Dram2 Uso1 Pyroxd2 Churc1 Hnrnpm Ciao2a Higd2a
Pgls Cstb Ntmt1 Ier2 Ccn2 Acta2 Slc38a3 Lmcd1 Cmpk1 Cisd1 Ehhadh Dpp7 Cdkn1a UGT1A6 Akt2 Ung Pef1 Bkgd Mesd Npm1 Tsku Tgif1 Cxcl10 Ncbp1 Cox7a2l
Emc3 Rin2 Scoc Fgf9 Nfe2l2 Rpl32 Atp5mc2 Ldhb Rab11fip5 Afg3l2 Glyatl2 Dcxr Hspa8 Luc7l2 Cd302 Dio1 Ehd1 Ndufs2 Cmbl Acadm Ripk4 Gstp1 Pbld1 Spag9 Rps15
Igfbp3 Slc3a2 Tmem150a Etfb Snx6 Map2k5 Klf6 Hadhb Tmem205 Sephs2 Snx3 Depp1 Dus1l Pnrc1 Plac8 Cdk1 Atp5mc1 Bsg Hao2 Mpp1 Sod2 Ankrd37 Ythdf3 Tmem252 Cox7b
Glul Pah Tgoln2 Slc2a2 Slc6a18 Ftcd Dusp5 Tsc22d1 Btf3 Sult1e1 Sdcbp Lamtor4 Apoc1 Iah1 Usp40 Gdf15 Anpep Phb2 Klf9 Slc66a2 Crem Hp Kiaa1191 Tst Rassf1
Gnmt Slc16a1 Klk1b3 Adtrp Atf3 LOC120101643 Sik1 Dnajb9 Napa Msrb1 Fth1 Emc2 Adamts1 Slc22a2 Babam2 Psph Aspa Slc25a33 Kdelr1 LOC685548 Mcee Fbxw5 Mcrip2 Ethe1 Pkdcc
Rhoc Nrep Slc25a25

Down-regulated or lower (272):
Aadat, Acp5, Acss2, Agrn, Aif1, Akr1a1, Akr1b1, Akr7a3, Amfr, Anapc5, Ankrd10, Ankrd13c, Ankrd46, Anp32a, Anxa5, Arf4, Arhgef18, Arl2bp, Arl8b, Arpc1b, Atp5f1a, Atp5f1d, Atp5pb, Atp6ap2, Atp6v1f,
Bckdk, Bola1, Bri3, Btbd1, C13h1orf115, C13h1orf116, C1qbp, Calb1, Calm2, Canx, Cavin3, Cbx6, Ccl6, Ccnt2, Cd63, Cd74, Cdc42, Cdh1, Cdkn2c, Cib1, Clcnka, Clns1a, Clp1, Cltrn, Cndp1,
Cnot10, Coa5, Col4a1, Commd8, Comtd1, Cox19, Cr1l, Cryab, Ctnnbl1, Cul3, Cxxc5, Cyp2e1, Cyp4a8, Ddx27, Ddx6, Decr1, Diaph1, Dnajc9, Dnpep, Dohh, Dpp4, Dsp, Dusp7, Dynll1, Echs1,
Ei24, Eif4g2, Enpep, Epcam, Ephx2, Eps8, Esd, Fbxo9, Fh, Flna, Fundc1, Fxyd2, Fyttd1, Gabarap, Gal, Gclc, Gk, Glod5, Gstm1, Hand1, Hk1, Hmga2, Hmgn1, Hnmt, Hnrnpk,
Hspe1, Igfbp5, Immt, Inmt, Ip6k1, Isyna1, Itpa, Ivns1abp, Kdelr2, Kmt5a, Krt7, Lamtor2, Lcp1, Ldha, Ldhal1, Lmbrd1, LOC364802, LOC690109, Lrp2, Lsm14a, Lypla2, Macrod1, Maf, Manba, Marchf6,
Marcks, Mdh2, Mfn2, Mgat3, Micos10, Mpnd, Mrfap1, Mrpl16, Mrpl28, Mrpl41, Mrpl9, Mrps12, Mrps30, Mrps35, Mrps7, Msl2, Mxd4, Nars2, Ndufa3, Ndufb10, Ndufb11, Ndufb5, Ndufb8, Ndufs7, Ndufv2,
Nfib, Nlgn2, Nme2, Notch2, Nudt4, Osbpl9, Pacc1, Palm2akap2, Pan3, Patj, Pck1, Pcolce, Pdia3, Pecr, Pfdn5, Pgam1, Pgk1, Pgrmc2, Pitpnb, Plau, Plpp3, Popdc2, Ppcs, Ppp1r1a, Ppp4r1,
Prlr, Psat1, Psma5, Psma6, Psmc1, Psme1, Psmg1, Pts, Pttg1ip, Pxmp2, Rack1, Retsat, RGD1561181, RGD1564906, Rnaset2, Rnf128, Rpl29, Rpl6, Rps10, Rps11, Rps3a, Rps6, Rps8, RT1-Da, RT1-DMb,
Rufy3, Secisbp2l, Selenof, Selenow, Septin4, Sert1, Sft2d2, Slc22a1, Slc25a30, Slc31a2, Slc7a12, Slco1a1, Smim7, Smpd1, Sod1, Son, Sostdc1, Spp1, Spp2, Sptbn1, St3gal6, Stat3, Stt3b, Sub1, Dst,
Sypl1, Tacr1, Tardbp, Tbc1d14, Tbce, Tff3, Thap4, Timm8a1, Tmed2, Tmed7, Tmed9, Tmem176a, Tmem50a, Tmem80, Tmpo, Tmt1a, Tnc, Tns1, Tpd52l2, Tpt1, Trappc1, Tsc22d4, Tsen34, Tspan12, Tspan3,
Ttc1, Tubb4b, Uba2, Ube2z, Umod, Uqcrc2, Uqcrh, Urod, Use1, Vdac2, Vdac3, Vegfa, Vps51, Vrk3, Wdr13, Wsb2, Xpo7, Ybx3, Zfand6, Zfp644, Zfx, Zswim8

Set: Benazepril-1750 mg/kg in CMC-Rat-Kidney-3d
